Organism: Homo sapiens
Source: Harmonizome dataset CMAP Signatures of Differentially Expressed Genes for Small Molecules
Set type: small molecule perturbation
Association: gene-small molecule associations by differential expression of gene following small molecule perturbation
Measurement: gene expression by microarray

Increased expression (99):
- ADGRB2 (adhesion G protein-coupled receptor B2)
- OAZ3 (ornithine decarboxylase antizyme 3)
- MAGEA6 (MAGE family member A6)
- MLLT10 (MLLT10 histone lysine methyltransferase DOT1L cofactor)
- MTSS1 (MTSS I-BAR domain containing 1)
- MERTK (MER proto-oncogene, tyrosine kinase)
- ABCB9 (ATP binding cassette subfamily B member 9)
- MUC7 (mucin 7, secreted)
- CDKAL1 (CDKAL1 threonylcarbamoyladenosine tRNA methylthiotransferase)
- THOP1 (thimet oligopeptidase 1)
- CEACAM6 (CEA cell adhesion molecule 6)
- IL12A (interleukin 12A)
- DNASE1L3 (deoxyribonuclease 1L3)
- NLE1 (notchless homolog 1)
- ICA1 (islet cell autoantigen 1)
- SLC26A4 (solute carrier family 26 member 4)
- CT62 (cancer/testis associated 62)
- HOXC11 (homeobox C11)
- FGF22 (fibroblast growth factor 22)
- GPR15 (G protein-coupled receptor 15)
- SPTAN1 (spectrin alpha, non-erythrocytic 1)
- PACC1 (proton activated chloride channel 1)
- PTPRN2 (protein tyrosine phosphatase receptor type N2)
- EPHA5 (EPH receptor A5)
- CD6 (CD6 molecule)
- TLK1 (tousled like kinase 1)
- HBE1 (hemoglobin subunit epsilon 1)
- GLYAT (glycine-N-acyltransferase)
- STAG3L4 (STAG3 cohesin complex component like 4 (pseudogene))
- LDB1 (LIM domain binding 1)
- EML3 (EMAP like 3)
- IL1RN (interleukin 1 receptor antagonist)
- CADM3 (cell adhesion molecule 3)
- G3BP1 (G3BP stress granule assembly factor 1)
- SMAD4 (SMAD family member 4)
- TUBA3C (tubulin alpha 3c)
- MYBPC3 (myosin binding protein C3)
- ATG10 (autophagy related 10)
- CACFD1 (calcium channel flower domain containing 1)
- PAPPA2 (pappalysin 2)
- PHF20L1 (PHD finger protein 20 like 1)
- POU6F1 (POU class 6 homeobox 1)
- SLC12A4 (solute carrier family 12 member 4)
- MEP1B (meprin A subunit beta)
- ABCC2 (ATP binding cassette subfamily C member 2)
- FLRT2 (fibronectin leucine rich transmembrane protein 2)
- PRSS22 (serine protease 22)
- PRKCI (protein kinase C iota)
- PLXND1 (plexin D1)
- ABCC9 (ATP binding cassette subfamily C member 9)
- DNAJB12 (DnaJ heat shock protein family (Hsp40) member B12)
- DBNDD1 (dysbindin domain containing 1)
- SIKE1 (suppressor of IKBKE 1)
- HNF1B (HNF1 homeobox B)
- GYPB (glycophorin B (MNS blood group))
- ETV6 (ETS variant transcription factor 6)
- GSTCD (glutathione S-transferase C-terminal domain containing)
- FBXO22 (F-box protein 22)
- GSTM5 (glutathione S-transferase mu 5)
- ESR1 (estrogen receptor 1)
- DNMT3A (DNA methyltransferase 3 alpha)
- MMP16 (matrix metallopeptidase 16)
- FCN1 (ficolin 1)
- IL2RA (interleukin 2 receptor subunit alpha)
- PI4K2A (phosphatidylinositol 4-kinase type 2 alpha)
- RGS4 (regulator of G protein signaling 4)
- PHLDB1 (pleckstrin homology like domain family B member 1)
- VCX2 (variable charge X-linked 2)
- NOVA2 (NOVA alternative splicing regulator 2)
- ZNF518A (zinc finger protein 518A)
- IRF8 (interferon regulatory factor 8)
- GLP1R (glucagon like peptide 1 receptor)
- COX6A2 (cytochrome c oxidase subunit 6A2)
- MBTD1 (mbt domain containing 1)
- ADAM23 (ADAM metallopeptidase domain 23)
- HOXC4 (homeobox C4)
- MAGEA12 (MAGE family member A12)
- PIK3IP1 (phosphoinositide-3-kinase interacting protein 1)
- GFI1 (growth factor independent 1 transcriptional repressor)
- SLC2A1 (solute carrier family 2 member 1)
- PDGFA (platelet derived growth factor subunit A)
- SERPINB3 (serpin family B member 3)
- PRELID3A (PRELI domain containing 3A)
- BEND5 (BEN domain containing 5)
- WNT6 (Wnt family member 6)
- ALDH3B1 (aldehyde dehydrogenase 3 family member B1)
- LAT2 (linker for activation of T cells family member 2)
- ATP8A2 (ATPase phospholipid transporting 8A2)
- CDC42 (cell division cycle 42)
- TSPAN9 (tetraspanin 9)
- PTN (pleiotrophin)
- GPM6B (glycoprotein M6B)
- ULBP1 (UL16 binding protein 1)
- CLBA1 (clathrin binding box of aftiphilin containing 1)
- NEURL1 (neuralized E3 ubiquitin protein ligase 1)
- GAS2 (growth arrest specific 2)
- ZFPL1 (zinc finger protein like 1)
- ALOX5AP (arachidonate 5-lipoxygenase activating protein)
- MAGI1 (membrane associated guanylate kinase, WW and PDZ domain containing 1)

Decreased expression (95):
- ABL2 (ABL proto-oncogene 2, non-receptor tyrosine kinase)
- ADGRF1 (adhesion G protein-coupled receptor F1)
- AGMAT (agmatinase (putative))
- ALOX12 (arachidonate 12-lipoxygenase, 12S type)
- ARHGAP24 (Rho GTPase activating protein 24)
- BTF3P11 (basic transcription factor 3 pseudogene 11)
- CA9 (carbonic anhydrase 9)
- CCDC198 (coiled-coil domain containing 198)
- CEL (carboxyl ester lipase)
- CINP (cyclin dependent kinase 2 interacting protein)
- CLN6 (CLN6 transmembrane ER protein)
- CNGB3 (cyclic nucleotide gated channel subunit beta 3)
- CNR2 (cannabinoid receptor 2)
- CREB5 (cAMP responsive element binding protein 5)
- CRYBA2 (crystallin beta A2)
- CUZD1 (CUB and zona pellucida like domains 1)
- CYB5R2 (cytochrome b5 reductase 2)
- DAGLA (diacylglycerol lipase alpha)
- DBF4B (DBF4B-CDC7 kinase regulatory subunit)
- DGCR11 (DiGeorge syndrome critical region gene 11)
- DNAH7 (dynein axonemal heavy chain 7)
- EFNA3 (ephrin A3)
- ETS1 (ETS proto-oncogene 1, transcription factor)
- FA2H (fatty acid 2-hydroxylase)
- FAM120C (family with sequence similarity 120 member C)
- FGF23 (fibroblast growth factor 23)
- FLT4 (fms related receptor tyrosine kinase 4)
- FRMPD1 (FERM and PDZ domain containing 1)
- FRS3 (fibroblast growth factor receptor substrate 3)
- FSD1 (fibronectin type III and SPRY domain containing 1)
- GALK1 (galactokinase 1)
- GNA14 (G protein subunit alpha 14)
- GPC3 (glypican 3)
- GUCY1A2 (guanylate cyclase 1 soluble subunit alpha 2)
- H1-3 (H1.3 linker histone, cluster member)
- ITGAL (integrin subunit alpha L)
- ITGB7 (integrin subunit beta 7)
- KLHL28 (kelch like family member 28)
- LIME1 (Lck interacting transmembrane adaptor 1)
- LPAR4 (lysophosphatidic acid receptor 4)
- LY6D (lymphocyte antigen 6 family member D)
- LYPD3 (LY6/PLAUR domain containing 3)
- MAGEF1 (MAGE family member F1)
- MAST3 (microtubule associated serine/threonine kinase 3)
- MBL1P (mannose binding lectin 1, pseudogene)
- MMP3 (matrix metallopeptidase 3)
- MNMIP1 (manchette microtubule inner protein 1)
- MTA2 (metastasis associated 1 family member 2)
- MYO1F (myosin IF)
- NIPAL2 (NIPA like domain containing 2)
- NOL12 (nucleolar protein 12)
- NPM3 (nucleophosmin/nucleoplasmin 3)
- NTSR1 (neurotensin receptor 1)
- OBSCN (obscurin, cytoskeletal calmodulin and titin-interacting RhoGEF)
- OR2F1 (olfactory receptor family 2 subfamily F member 1)
- PADI1 (peptidyl arginine deiminase 1)
- PDK4 (pyruvate dehydrogenase kinase 4)
- PIGZ (phosphatidylinositol glycan anchor biosynthesis class Z (Gwada blood group))
- PIP (prolactin induced protein)
- PLAG1 (PLAG1 zinc finger)
- PLBD1 (phospholipase B domain containing 1)
- PLD2 (phospholipase D2)
- PRSS53 (serine protease 53)
- PRSS8 (serine protease 8)
- PSORS1C1 (psoriasis susceptibility 1 candidate 1)
- RABGGTA (Rab geranylgeranyltransferase subunit alpha)
- REM1 (RRAD and GEM like GTPase 1)
- RNF126P1 (ring finger protein 126 pseudogene 1)
- RNF19A (ring finger protein 19A, RBR E3 ubiquitin protein ligase)
- RNPEPL1 (arginyl aminopeptidase like 1)
- RPRM (reprimo, TP53 dependent G2 arrest mediator homolog)
- SCUBE3 (signal peptide, CUB domain and EGF like domain containing 3)
- SLAMF7 (SLAM family member 7)
- SLC3A1 (solute carrier family 3 member 1)
- SLC6A9 (solute carrier family 6 member 9)
- SLC9A5 (solute carrier family 9 member A5)
- SNRPN (small nuclear ribonucleoprotein polypeptide N)
- SPATA1 (spermatogenesis associated 1)
- SSTR4 (somatostatin receptor 4)
- STAB2 (stabilin 2)
- STEAP4 (STEAP4 metalloreductase)
- STIM1 (stromal interaction molecule 1)
- TBC1D8B (TBC1 domain family member 8B)
- TCTN2 (tectonic family member 2)
- TESPA1 (thymocyte expressed, positive selection associated 1)
- TIGD6 (tigger transposable element derived 6)
- TRMT9B (tRNA methyltransferase 9B (putative))
- TSKU (tsukushi, small leucine rich proteoglycan)
- TUT1 (terminal uridylyl transferase 1, U6 snRNA-specific)
- UBQLN4 (ubiquilin 4)
- USP27X (ubiquitin specific peptidase 27 X-linked)
- ZNF276 (zinc finger protein 276)
- ZNF32 (zinc finger protein 32)
- ZNF528 (zinc finger protein 528)
- ZNF862 (zinc finger protein 862)

Gene list: rifampicin-4008
